# 3hr colchicine

Organism: Rattus norvegicus
Source: Enrichr library TG GATES 2020
Set type: genes differentially expressed in rat or human cells and tissues after a compound
Resource: https://toxico.nibiohn.go.jp/english/

Genes (209):
Abraxas1, Acsm5, Adamts1, Ago1, Alas1, ALDR5, Ammecr1l, Anapc2, Angptl4, Anks4b, Arl4a, Arrdc3, Tat, Atf3, Atf4, B3gnt2, B4galt5, Bag2, Bcl3, Btg2, Cars1, Ccl26, Ccl3, Ccl4, Ccl7,
Ccn2, Ccnd1, Ccrl2, Cd83, Cdc42ep1, Cebpb, Cebpd, Cited2, Cldn10, Coq10b, Crem, Ctsl, Cwc25, Cxcl1, Cxcl10, Cxcl2, Cxcl9, Dact2, Dlc1, Edc3, Ednra, Efr3a, Egr2, Eif2ak3, Enc1,
Epb41l5, Ets2, Fam222a, Fbxo30, Fcnb, Fgf21, Fgl2, Fhip2a, Fosl2, Foxo3, Fundc2, Fzd4, G0s2, Gadd45a, Gadd45b, Gdf15, Gnl3, Grtp1, Gstm3, Hmgcr, Hopx, Hspb8, Hyal3, Iars1, Id2,
Id4, Ifrd1, Igf2bp3, Igfbp1, Il13ra2, Il6st, Inhba, Insig1, Irf2bp2, Itgae, Jun, Junb, Jund, Khdc4, Kiaa1671, Klf10, Klf11, Klf2, Klf4, Klf6, Klhl24, Kti12, LOC100912031, LOC100912151, LOC102552343,
Lpar6, Lpin1, Lrrn4, Lurap1l, Lyrm2, Maff, Mafk, Magee1, Mdc1, Mdfic, Mfsd2a, Mid1ip1, Mtmr7, Myorg, Nags, Ncald, Ncdn, Neurl3, Noct, Nr0b2, Nr2f2, Nsd3, Orc3, Osbpl11, Otud1,
Pak1ip1, Pctp, Pde4b, Pelo, Phldb2, Pla2g12a, Plau, Pmepa1, Polr1f, Ppan, Pptc7, Ptpn4, Pus3, Pvr, Rab30, Rassf1, Rbpj, Rell1, Rgs2, Rhob, Ripk2, Rnf181, Rnf39, Rrs1, RT1-T24-4,
Rtel1, Rufy3, S1pr1, Sdc4, Sec14l2, Sephs2, Sgms1, Slc1a4, Slc20a1, Slc25a25, Slc29a1, Slc38a2, Slc39a6, Smad7, Spata2L, St6galnac4, Stambpl1, Stbd1, Stk17b, Synj2, Tcn2, TCPM1, Tent5a, Tgif1, Thbd,
Thoc5, Ticam1, Tmem252, Tmem268, Tmem9, Tnfaip3, Tnfrsf12a, Tom1l2, Tp53inp1, Trak2, Trib1, Trib3, Trim32, Trmt10c, Tsc22d1, Tsc22d2, Tsku, Tuba4a, Tubb2a, Tubb4b, Tubb5, Vcpip1, Vps13c, Xcl1, Zbtb21,
Zfand5, Zfp36l2, Zfp622, Zfp639, Zfp655, Zfp68, Zfp697, Zfp770, Zmynd8
